Gene set: lobelanidine-5500
Species: Homo sapiens
Database: Harmonizome dataset CMAP Signatures of Differentially Expressed Genes for Small Molecules
Set type: small molecule perturbation
Association: gene-small molecule associations by differential expression of gene following small molecule perturbation
Measurement: gene expression by microarray

Increased expression (99):
TNFRSF9, APOH, GGT1, PCSK6, TMEM151B, NMT1, CCP110, WHRN, ZNF277, EDAR, KMO, STAT5B, GPRIN2, MINDY1, SLC6A8, CORO2B, PLAU, LIMD1, PRB1, FGFR1, IGFBP5, TRIM3, CCL27, KIF25-AS1, RCAN3,
GPSM3, NUCB1, CACNA1H, LRP4, ITGB3, TNK2, FOXG1, RRP12, CSF1R, ADGRL1, SREBF2, ATF7IP, MEG3, TTLL1, GTF2A1, ATRNL1, SIRT3, HBS1L, LRRC23, PPP3R1, MFAP2, CD82, FGF20, PIGC, ATRN,
SFRP5, PSAT1, VEGFA, RARB, COLGALT2, KCNIP1, ICAM1, APBA1, ADRA1D, ARL4C, SEMA4G, LOC257152, SLC67A1-AS, ATP6V1G2, COL8A1, PBOV1, CUZD1, RPGRIP1L, SLC25A37, JAM3, SPOCK3, CADM4, COL5A2, SIX1, TFPI2,
SPN, KANK1, TBX3, PDLIM5, TRMT9B, SDHB, MS4A1, HBEGF, ESR2, TOR4A, EFNA3, GPM6B, SCN10A, ALDOB, GABRA2, CASP10, DLX4, MRTFA, CACNB4, TP53I11, ALDOAP2, SYNGR1, TMEM212, CAMKV

Decreased expression (100):
ELMO3 NUDT6 SKIC2 ZNF134 MANBA ADGRG2 PTDSS2 LRP2 DGKE FOXRED2 TLR5 CHKB INCENP TUBA3C REM1 GCNT1 DOLPP1 UPK3B CHML NIPAL2 SCN1B LZTS3 GTF2I PLEKHO1 EEF2KMT
TP53I3 DCLRE1A ZNF675 MAP3K6 TDP1 FBXW7 POLL KLF2 ZC3H3 RFTN1 RNF43 MUC3A LCP1 COL9A2 KLK5 TRIM36 ZNF442 EXOC5 B3GNT4 MYO1D DNAL4 USB1 SEC61A2 TM6SF1 BCAS1
ZNF473 CENPO SMPDL3B PRPH RPL23AP32 ENTPD5 METTL25B CWF19L1 STIM1 RAB36 MON1B C1QTNF3 TTC23 STAG3L4 GABRB2 ONECUT2 KRT24 INO80D NR1H3 VPS39 SLC9A1 UBE2NL NBAS TMED1 SLC26A2
C6orf47 MMP9 AARSD1 BCL9 STK16 MTERF4 ITPKB PODXL2 PCSK7 LRIG2 SKI SEMA6D NHEJ1 SLC12A5 CLCN5 OR7E47P DDX31 MACO1 PLSCR4 CIRSR NPTX1 METTL16 CLPB EDC3 GBP2
